# Human Malignant Peripheral Nerve Sheath Tumour 24 years vs 53 years GSE17118 aging:364

Organism: Homo sapiens
Source: Enrichr library Aging Perturbations from GEO
Set type: genes differentially expressed between older and younger samples
Resource: http://www.ncbi.nlm.nih.gov/geo/

Up-regulated or higher (337):
ACTA1, ACTC1, ACTG2, ADAD1, ADAM11, ADAM22, ADCY8, ADGRB3, ADGRG2, ALKAL2, ALPL, ALX1, ANKRD18B, ANKRD35, APCDD1L, APOBEC2, AQP5, ARPP21, ASIC2, ATP23, ATXN7L3B, AVIL, B4GALNT1, BDNF, BEST3,
BICC1, BLK, BMP3, BPIFB1, BRINP3, BRIP1, C1QL1, C1QTNF3, C1QTNF9, C1QTNF9B, C2CD4C, CA10, CA9, CACNA1G, CADM2, CBLC, CCDC40, CDH10, CDH15, CEP83-DT, CFAP100, CHODL, CHRNA1, CKM, CLGN,
CMTM2, CNTN6, COCH, COL11A1, COL13A1, COL2A1, COL6A6, CRABP1, CRABP2, CRH, CRISP1, CRISPLD1, CRYM, CSRP2, CTSG, CXXC4, CYP26B1, CYP3A4, DACT2, DAZL, DCAF12L1, DCX, DDIT4L, DEFB127, DLK1,
DNER, DNM3, DNM3OS, DPF3, DPYSL5, DSCAM, DSCR8, EDN3, ENPP2, ENPP6, EPB41L4A, EPHA7, EPYC, ESCO2, EYA1, FAABTP, FAM9A, FAT2, FBLN5, FBN2, FDCSP, FGFR3, FGL1, FLJ30901, FMN2,
FMO3, FOXF2, FOXL2, FOXR1, GABRA5, GABRB3, GABRE, GALNT14, GALNT16, GAS2, GAS2L3, GBX1, GLIPR1, GPAT2, GPIHBP1, GPR22, GPR88, GREB1L, GREM1, GRIA3, GRID2, GRIK1, GRIK3, GRP, GSG1L,
H1-9P, HAPLN1, HDC, HES5, HMGA2, HMX1, HORMAD1, HOTTIP, HOXA13, HSPB3, HUS1B, IGF2, IGF2-AS, IRX4, ISL1, ITM2A, KCNB2, KCNH2, KCNJ2, KCNJ2-AS1, KERA, KLHL13, KLHL41, KRT1, LELP1,
LEMD1, LHX9, LIN7A, LINC00221, LINC00470, LINC00578, LINC00844, LINC00943, LINC01096, LINC01109, LINC01114, LINC01548, LINC01587, LIX1, LOC100132005, LOC100506557, LOC100507537, LOC643201, LRATD1, LRP1B, LRRC17, LRRC3B, LTBP1, MAB21L1, MAGEA1,
MAGEB4, MATN2, MC4R, MEG3, MEGF10, METTL1, MGAT4C, MIR124-1HG, MIR503HG, MKRN3, MME, MNX1, MNX1-AS1, MROH9, MS4A2, MUC15, MYBPC1, MYBPH, MYCBPAP, MYF5, MYH1, MYH2, MYH3, MYH7, MYH8,
MYL1, MYL11, MYL4, MYO7B, MYOC, MYOZ2, MYT1, NAV3, NCAM2, NEB, NEFM, NELL2, NEXMIF, NKX3-2, NPPC, NPTX1, NPTX2, NPY, NT5C1A, NTS, OR4C46, P4HA3, PAK3, PAX3, PBK,
PCDH20, PCDH9, PCSK1, PCSK6, PDE1C, PEG3, PENK, PHACTR3, PHEX, PLAC1, PLAG1, PLCD4, PLPPR1, POSTN, PP13439, PPDPFL, PROK2, PROM1, PRR16, PRRT2, PTCHD1, PTGFR, PTGS2, PTPN20, PTPRR,
QRFPR, RALYL, RASSF9, RBM20, RELN, RGPD1, RGS20, RGS7, RGS9, RHEX, RIMS2, RIPPLY3, RNF112, RNF175, RNF182, RPRM, RPS4Y1, RPS4Y2, RSPO2, RYR2, SAMD5, SERPINA4, SERPINB3, SERPINB4, SERTM1,
SFRP2, SGCA, SHISA2, SHOX2, SIM2, SLC10A4, SLC16A9, SLC22A3, SLC24A4, SLC26A7, SLC6A15, SLITRK3, SLITRK5, SLN, SMOC1, SMPX, SNORD114-3, SNTG2, SORCS3, SOSTDC1, SOX2, SOX3, SPINK6, SRSF12, STAC,
STMN2, SYCE1, TBX4, TCAM1P, TET1, TEX36, TEX44, TGM7, THSD7A, TMEM100, TMEM272, TMTC3, TNNC1, TNNC2, TNNT1, TNNT2, TNNT3, TPSAB1, TPSD1, TRIM55, TTTY2, UBL4B, UNC45B, USP44, VCX,
VCX2, VCX3A, VEPH1, VLDLR-AS1, VSNL1, VWDE, WIF1, WNT3A, ZC3H11D, ZFHX4-AS1, ZG16, ZIC5

Down-regulated or lower (263):
RNF128, ADAM23, CMTM5, HHIP, POTEC, ARSL, GNGT1, MPPED1, FAM133A, TEX11, RERGL, EPHA5-AS1, CNTN2, ZMAT4, TSPEAR-AS1, C10orf90, MAG, GPR78, UCMA, NXF5, CT55, POTEE, CACNG7, SSX2, CD70,
FAM184B, SSUH2, KCNF1, IRAG1-AS1, PAGE2, PCDH8, DRAXIN, RLBP1, POTEM, GBA3, GTSF1, HOXB13, BAIAP3, SH3TC2, GABRG3, KCNK2, ERBB4, COL25A1, ENTHD1, DNAH2, GAGE7, WDR64, CD1B, TNIP3, IL1RAPL1,
RHOXF2, MEIOB, SCN7A, XAGE2, SPHKAP, PAGE4, TNN, ATP8B3, GALNT8, LY6K, LRRC55, NKX2-1, LOC100130417, MRAP2, ACAN, GPR143, MAGEA12, CYP26A1, LGI4, KRT23, TRAF1, POTED, LOC100507651, BAMBI, PLK5,
SLIT1, LOC100286906, IL3, PCP4, ISLR2, GRIN2C, FSTL5, PRB1, LGSN, PIK3C2G, FMO1, SFTPC, NBPF22P, CCDC68, TTTY13, MYL10, POTEG, WNT16, KCNA4, HSD3B1, FAM20C, CT45A1, ARHGAP22, SFTPA1, NRXN1,
FOXG1, VAT1L, PAGE2B, LOC400794, F10, GDF10, SYT13, AQP7, PSG8, AJAP1, KCNH8, PRPH, STRA6, LRP4, ALK, CDH18, CT47A11, MAL, PIANP, COL11A2, SOX10, DPPA2, NXF2, FAM9B, VIT,
DLX2, PNMT, IGSF5, CTAG2, MIR9-2HG, FXYD3, RHOXF2B, KCNE2, TTR, LOC441601, ELMOD1, TTYH1, STARD13-AS, PLXDC1, CNTN5, SPAG6, PRL, POU6F2, GCG, OCA2, AGMO, GAGE3, MAGEC2, PAGE1, ADARB2-AS1,
ENKUR, LOC390705, SAGE1, PRIMA1, DCSTAMP, SLC14A1, FA2H, KLHDC8A, PHF21B, PAGE5, NR0B1, PMP2, NANOS3, CACNA2D2, GLI1, ROPN1B, PRAC1, TRIML2, PI16, TRIM52-AS1, M1AP, RYR3, TTPA, SOX9, DPPA4,
LAMP5, AGAP2, TMPRSS5, GABRB1, SCGB3A1, SEMA3E, KCNA5, KIAA1755, GPM6B, FAR2P1, SSX4B, LOC100131289, GDF15, SHC4, PDCL2, TFAP2B, COL9A3, KRT31, BPI, BMP5, LINC00612, S100B, SYTL5, C1QTNF4, PCAT7,
ST6GALNAC2, CLDN19, SOX8, ANGPTL1, MLIP, CASC9, FRMD5, ASTN1, PTPRZ1, TMEM130, SSX1, ITGA10, CDH19, SPINK5, CPXM2, FGFBP2, MIA, THBS4, PLP1, SSX7, SCARA5, COX7B2, SORCS1, ATCAY, NGFR,
COL20A1, ANGPTL7, MLANA, C1QTNF12, APOD, OLFM4, FOXN4, CRYGD, SP5, SLC35F1, CTAG1A, PPFIA2, LOC645321, KCNQ2, NKAIN3, TSPAN11, SOHLH1, LOC102724631, ITGA8, NLGN3, CT45A5, MAEL, PIMREG, NPW, LINC00466,
LOC101060157, MAGEA9, PRB2, SOX9-AS1, FZD10, FSTL4, ERV9-1, PROSER2-AS1, ST8SIA6-AS1, CTCFL, KRT17, ITIH5, TDRD12

Study: GSE17118
